# Polysome-Associated Response Cxcl12 Igf1 GSE43296 1

Organism: Homo sapiens
Source: Enrichr library RNAseq Automatic GEO Signatures Human
Set type: genes differentially expressed between conditions of a GEO RNA-seq study

Up-regulated or higher (250):
RPS2P5, RP11-34P13.15, PPP2R2C, NAP1L4P1, PGBD4, GALNT13, ZNF419, RP4-730K3.3, PFN1P2, RP11-1264N5.1, ZNF559-ZNF177, P2RX5-TAX1BP3, FAM153B, GPER1, MTMR9LP, CACNA2D1, RPL13AP25, RP11-36C20.1, GVINP1, MS4A4A, RPL18AP3, C17orf58, MMRN2, ACTG2, FAAH,
ANGPTL2, DGKG, SMN1, MFHAS1, MSTO2P, STAT4, SLC6A14, ANKRD44, RNASEK-C17orf49, TRMT44, RP11-548H18.2, DUSP8P5, ARPC4-TTLL3, STRADB, PRLR, ZNF891, C1orf116, RP11-215A21.2, TRABD2A, CACHD1, PCDHB8, LRP2BP, MPHOSPH9, FAM229B, CFAP418,
FBXL7, PDLIM1P4, HARBI1, RP11-958N24.1, MYOM2, SMPD2, DDI2, DUX4L50, TREX2, IRF5, CTD-2574D22.6, ZNF658B, TSPYL3, CLDN11, FBXO30, GORAB, DLK2, CAMK2B, RP11-490H24.5, CD99P1, TPRG1, GAPDHP72, RP13-608F4.5, RARRES2, AP000580.1,
HDGFP1, ULK4P3, PLEKHA6, PTPRB, DNASE1, RTBDN, ZSCAN12P1, B3GNT8, GTF2H2C, ZBTB45P1, MORN1, IFT43, ZNF112, CD177, SRGAP2C, PATL2, MEF2B, AC017081.1, RP11-10G12.1, FAM184A, ST14, WASHC1, RP4-539M6.19, DHH, AC145212.1,
AC017081.3, SLC16A10, KLHL33, RDH16, RP5-864K19.6, ANKRD18B, SLC13A3, UQCRHL, CTC-559E9.6, RAPGEF3, RAB17, TPH2, GNRHR2, STAG3L1, CCDC172, OSR2, EFCAB13, AKAP19, RP11-762I7.5, GSG1, MYL5, PDPK2P, ZBED3, LGALS9C, RNF217,
FAM9B, CTD-3105H18.14, CNTN1, RP11-136C24.3, AC255361.1, GLIPR1L2, RP13-582O9.6, ALOX12, MVB12B, RP11-574F21.3, PRSS53, ZFTA, NICN1, CLEC2D, PTCD1, CTD-2192J16.15, CTD-3138B18.4, EEF1B2P3, METTL25B, RP11-229A12.2, SCIN, VEPH1, IFT54, PDZK1, IGKV1OR-2,
EPHB2, GTF2IP12, ZBTB25, CACNA2D4, BSN, ARPIN-AP3S2, SKOR1, SLC34A3, ACSM4, RP11-49K24.6, PTGER2, TIGD4, NOSTRIN, RAB12, FAM86C2P, SH3BP1, SLC4A7, OFD1, SLC25A41, H3C2, PARD6G, MPND, RP11-613M10.8, NTSR1, HNRNPA1P16,
CH17-431G21.1, CA9, MKRN3, RP11-320L11.2, FAM91A3P, RPL12P16, RP11-849H4.2, ZNF484, RPL36A-HNRNPH2, EFEMP2, DZANK1, RP5-1022E24.6, RPL15P3, CMTM8, TSSC2, ZNF487, EOGT, DTL, CDC42EP5, TNFSF13, PPAN-P2RY11, STC2, ZNF80, B4GALT6, CASTOR1,
CRACDL, AC104534.3, CTD-2132N18.3, ABCC6P1, ZBTB46, IFNAR2, GRAMD1C, GDPD3, SCAND2P, RP11-468E2.1, BTN2A2, OSCAR, COL5A2, RPL7P23, ST20-MTHFS, RP11-326A19.5, MED12L, DRP2, S1PR5, PAGE5, SMG1P3, RPS18P9, SLC4A1, ZNF736, SRPK3,
CRLF2, RFPL4AL1, ZNF621, PTGFR, PIWIL4, BMP6, GJA3, GATD3, AL135787.1, DLG2, SLC38A7, OVGP1, RP11-529K1.3, EEF1A1P10, ABCC9, ADGRE2, ADSS1, CFAP97D1, NR6A1, SYNPO2, ZNF365, MICE, MICOS10-NBL1, CUZD1, ZNF833P

Down-regulated or lower (250):
ZNF286B, LA16C-60H5.7, AC069282.6, C5AR2, TPM3P6, MT1JP, MRAP2, REXO1, RPSAP9, ALDOC, RPL23AP2, RSRP1, SIK1, NOTCH3, SLC9A3, DENND2C, CCN5, CUBN, RP11-109L13.1, DHFR2, SHROOM1, CHKB-CPT1B, TMEM198, ZNF280C, RPL23AP87,
PTPRH, ULK4P1, MAK, NBPF25P, SCART1, KCNJ5-AS1, ACAD11, IVD, AC096949.1, SORBS1, GLDN, STRBP, RP11-486O13.5, HERC2P3, FFAR4, SMKR1, ZNF613, ZNF814, LRRC37A17P, MYLK4, CILP2, AF111168.1, BAIAP2L1, PLK3, ERV3-1,
PCDHB1, TUB, MTRNR2L11, RRN3P3, RP5-1063M23.3, RP11-443P15.2, SLC4A5, AC009245.3, AC109486.1, SLC12A5, ANKRD13C-DT, NUDT18, FILIP1, TESMIN, STAG3L3, ERCC4, GLS2, TSEN2, TBX19, CFAP144, RP11-22B23.1, SLC26A1, ADAP1, BMS1P22, SIGLEC10,
GOLGA8H, WDR5B, POLN, WI2-1896O14.1, AC008810.1, TP53TG3D, SPDYE16, ZNF776, RAD21L1, DCHS1, CCDC157, GTF2IRD2, GTF2H2B, GTF2E1, EME2, DGKI, RPL32P3, AC010970.2, ZNF716, ATE1OSP, C2orf92, SEMA5A, ZNF321P, CD36, DPY19L2,
AOC2, KLHDC1, DAMA-236L13.20, SLX4IP, C10orf55, TPTEP1, VWA5B2, CSAD, RHOBTB1, SMYD4, ERICH2, F8A3, AC083899.3, ZNF101, RP11-345J4.3, SYT12, SLC44A5, CTD-2270N23.1, RP11-598P20.5, ARHGAP11B, XXBAC-BPG32J3.22, ERAP2, SPTBN5, ID3, EEF1A1P7,
OTULINL, PKD1P1, RP11-887P2.3, FMO4, MTRF1, RP11-213G2.1, TPPP, KRT81, AL135745.1, KRT33B, KRT87P, TLCD4-RWDD3, METTL15P1, SLC37A1, RBM48, RP11-234A1.1, FRG1JP, EEF1A1P11, PAAF1, RP4-740C4.5, RALGAPA1, RPS7P1, FGF22, FGD4, C1QTNF3-AMACR,
CCL26, XXBAC-BPG246D15.9, MMP25, TOB2P1, C10orf67, AL023875.1, ARHGEF10L, BZW1P2, MTRNR2L10, ACOT4, AC007325.4, GSDMC, PGA3, SLC2A3P1, VWA7, ZNF267, ADAM1B, ADH1C, MT-ND3, LNX2, FDXACB1, ITM2A, HOOK2, TMEM178A, VSTM2L,
RP11-411B6.6, AP000304.12, RP11-234B24.6, SPATA17, H3P16, FSCN2, PCDHB13, PNMA8A, CTD-2026D20.3, FBXO43, RPL7AP6, RP11-726G1.1, CTB-63M22.1, ZNF667, NPY1R, ZNF92, RP1-130H16.18, CH17-258A22.4, TMPRSS9, CH17-296N19.1, MX1, RPL7AP30, GAPDHP1, AC073333.1, NSUN5P2,
ZBTB45P2, EEF1A1P5, RAB43P1, AC127070.1, CAB39L, NOS3, ZNF75A, AC004813.1, LPAL2, RP11-12J10.3, OXTR, CYP27B1, HDAC10, PPM1L, APOM, MISO1, GCOM1, HNRNPA1P33, TRIM73, GOLGA6L9, NOVA2, KCTD18, LCAT, PJVK, MMP8,
BUB1B-PAK6, H2BC4, AP003419.11, RPL10AP2, RAPGEFL1, NPIPB3, FCSK, SLC4A8, IWS1, EPHB1, ABCA4, TPI1P1, OSBPL1A, ZNF622, SYS1-DBNDD2, TADA1, CH17-5A7.1, KRT86, NR1I3, RP11-504P24.3, AMPD3, RP5-994D16.11, TRAF5, USP47, ZNF565

Study: GSE43296
